# CPC003 VCAP 24H-suloctidil-10.0

Organism: Homo sapiens
Source: Enrichr library LINCS L1000 Chem Pert
Set type: genes differentially expressed after treatment with a drug or compound
Resource: https://clue.io/

Up-regulated or higher (86):
BNC2, JMJD7, TAFAZZIN, GMNN, KRIT1, ABCA1, CEP76, GNG5, CAPN10, PRKX, ATN1, DSG2, DBH, AVEN, ACBD3, PIGF, TAPBPL, PTK2B, MIA2, CLPX, EDA, TAX1BP1, CLU, NAXD, P2RY13,
CPD, FLT1, DMPK, GTPBP8, ITSN2, SOS2, CRBN, UGDH, DNAJC9, PPARG, MSH6, CCDC15, NPR1, CRB1, C2CD5, IQGAP1, AK2, CFAP45, CLCNKB, DLGAP4, CACYBP, RBKS, NPRL3, MOG, ERLIN1,
NUDT9, ACAA2, DNAJA2, NOTCH1, CLN5, GNL3L, P2RY2, CCDC30, ATP5PF, PPP2R5D, EP400, EP300, P2RY14, CBFA2T2, AOX1, HADHA, CCR9, DICER1, GPD2, CXCL11, CCL17, ACTG1, EPS8, KIR3DL1, IDH3A,
COMMD8, ADH5, MTCL1, STK17A, CYP4A11, COPS8, BATF, CBLL1, SPATA6, GLO1, ABL1

Down-regulated or lower (53):
AKR1C1, ARHGAP35, ARL1, BTC, CABP1, CALM1, CALU, CAPN6, CAV2, CDV3, CFLAR, CMPK1, COL18A1, CREBBP, CXCL13, DAXX, DDX28, EGFR, EIF5A2, ESS2, EXTL1, FERMT2, GMIP, GP9, HROB,
IGFBP2, IL1B, JMJD6, KCNJ12, KDM3A, KIF14, LDB3, MAGEB2, PFKL, PHC1, PIK3R3, PLXND1, PPP2R5A, SCP2, SLC3A2, STAT5B, TIMELESS, WASHC3, ZNF783, ZNF79, ZNF821, ZNF83, ZNF862, ZNF91, ZNHIT2,
ZNHIT6, ZSCAN18, ZSCAN2
